Organism: Homo sapiens
Source: CM4AI KOLF21J CRISPRi Gene Perturbation Atlas, Harmonizome

Up-regulated genes (275):
MUSTN1, RIT1, LOC102724877, APOL6, SCN1B, CTPS2, GPRASP2, FPR1, SMIM31, DDI2, ZPBP, SURF2, CCDC38, CYP2A13, ACTL7A, COL7A1, SPDYE2B, STPG4, NDNF, CLVS2, HSPB9, MED1, SEPHS2, SPOCD1, SPACDR,
AMY1A, SLC2A7, MCHR1, ASPA, SH3KBP1, PRB2, ISM2, MESP1, FER1L6, ALK, AQP10, DCAF13, MATCAP2, PRSS50, TMEM31, MUC19, TPM4, SPATA2L, SMIM17, COPZ2, IMPG2, IGLON5, POTEI, H4C15, ARR3,
ANXA2, PHOX2A, PSMG3, SPMIP9, SAMD7, CES3, ARHGAP40, NOX1, TRHR, CHRNG, CTRB1, HSD11B1, SETDB2, ZNF674, TEX53, PRTG, CPLX1, SYTL2, GIPC3, BHMT2, NR1I3, ST18, OCSTAMP, SCNN1B, GCNT7,
TLR5, TMPRSS11D, MCOLN2, PRDM7, PLA1A, TENT5D, GOLGA6C, HFE, IL17B, SPAG8, OOSP3, SSX2IP, MMP20, C7orf57, DEFB134, ZSCAN18, PCDH8, TM9SF1, MUC16, THBS4, LMOD2, GOLGA6L7, GRIN1, LGALS7B, CCNB2,
LAMTOR4, FITM1, GUCY2F, ZBTB7B, PSCA, GPR62, LURAP1L, SPINT4, CECR2, FGF18, CHRNB2, LARP1, HJV, NFE2, PATE1, TNFRSF10C, CCDC17, CPS1, SERPINI2, TRPC6, OTUB1, SPATA31F1, LGALS4, CSNK2A3, IWS1,
PLAAT4, HYAL1, IMPG1, CDHR4, ABCG5, SCNN1G, KCNK7, ARG1, ASPG, SRL, CHRDL2, RBM41, FAF2, PIP5K1C, CLIP4, RRH, SERPINB8, SLC2A5, CUBN, TPPP2, FNBP4, SDSL, FGR, DTNA, VWA7,
TERB1, ZMYND10, NR4A3, TRIM50, HCRTR2, C5AR1, ARHGAP20, SEPTIN5, KLK4, GREP1, XPO5, TRIM7, DES, RPS5, DDR1, H2BW2, IRX1, FGF21, RAI14, HOXD1, LILRB3, SPNS3, NAA35, SCARA5, AP1M1,
NMBR, ZNF471, CHRND, SPEF1, OR51B5, FOXR1, SV2B, CAMP, CT55, GRPR, VWA5B2, RNF144B, LY6K, TEPSIN, PGC, CBLN3, GCLM, MS4A13, WIPF2, LY6G6C, OR1F1, FEV, ASCL5, MAGEB17, VPREB3,
ZNF705G, TACSTD2, AIFM3, GALK2, PBOV1, POTEJ, MAP1B, CYP3A43, MATN1, MTMR12, RNF32, SERPINB3, MS4A12, YPEL4, S100P, CFAP65, TMED6, YY2, TIGD5, CST11, UGT2A1, EIF4E1B, FKBP1A, FIMP1, IFNE,
C11orf86, LORICRIN, ARMH2, GABRA4, ISLR2, DDHD2, MYL10, MED13L, ABCG1, TUBB1, ITGAX, HSPA1L, PCDHGB2, CLDN15, MIS18BP1, ZNF362, ENDOU, DNAH8, RAMACL, ABCA10, CAMK2A, FAT3, CHRNA4, PCDHGB1, ATP13A5,
RNF181, SAXO1, MSMP, C3orf80, HBM, SNAI2, GLOD5, TMEM213, ZBTB34, CA14, FUS, NYX, PDE6A, NPAP1, FZD1, BTBD19, PCDHGA12, H2BK1, CFAP20DC, SCEL, OR2AG2, BNIP3, ADNP2, OTC, A1CF

Silenced gene: CHTF8
